Gene set: acute myocardial infarction DOID-9408 mouse GSE775 sample 1001
Species: Mus musculus
Database: Enrichr library Disease Perturbations from GEO
Study: GSE775
Set type: genes differentially expressed in disease samples or models against controls
Resource: http://www.ncbi.nlm.nih.gov/geo/

Up-regulated or higher (308):
Abracl, Acaa2, Acadm, Ackr3, Acss1, Acta1, Acta2, Actb, Actc1, Actg1, Actr3, Acyp2, Adipoq, Ahnak, Akap12, Ankrd1, App, Arf4, Arpc2, Arpc3, Atf1, Atf3, Atf4, Atp1a1, Atp1b3,
Atp5mj, Atp5mk, Azin1, Bdnf, Bhlhe40, Btg2, Ca3, Calm2, Calu, Capza1, Ccl2, Ccl7, Ccl9, Ccn1, Ccn2, Cct4, Cd14, Cd164, Cd53, Cd59a, Cd63, Cd93, Cdkn1a, Cebpd, Cfd,
Cfh, Cfhr4, Cfl1, Chchd3, Ckb, Cldn5, Clic4, Cltc, Cnbp, Cnn3, Col1a1, Col4a1, Col4a2, Col5a2, Col6a3, Comt, Cops9, Cox17, Cox7b, Csde1, Csnk1a1, Ctla2a, Ctnnb1, Ctps1, Cxcl1,
Cxcl2, Cxcl5, Cyp2e1, Dbi, Dcn, Dipk2a, Dnaaf10, Dnaja1, Dnajb4, Dstn, Dusp1, Dynll1, Eci1, Egr1, Eif1, Eif3a, Eif3j1, Eif4a2, Eif5, Emp1, Ero1a, Errfi1, Etf1, Etfa, Etfdh,
F2r, Fabp3, Fermt2, Fgl2, Fhl1, Fkbp1a, Fos, Fosb, Fyn, Fyttd1, Gadd45g, Gatd3a, Gfpt2, Gja1, Gk, Glrx3, Cycs, Gm11847, Gm15772, GM19491, GM19558, Gm6570, Gnai2, Golga4, Golph3,
Gtpbp4, H19, H3f3a, H3f3b, Hbb-b2, Hbegf, Hif1a, Hmgb3, Hmgn1, Hmox1, Hnrnpa2b1, Hnrnph1, Hp, Hsp90aa1, Hsp90ab1, Hsp90b1, Hspa1a, Hspa1b, Hspa5, Hspa9, Hspd1, Hspe1, Hsph1, Id2, Ier2,
Ier3, Ifrd1, Il1b, Il6, Itgb1, Jtb, Junb, Jund, Kdg4, Klf6, Kpna2, Laptm4a, Lcn2, Dld, Lilrb4b, Litaf, Lpl, Lrrc58, Lyz2, Manf, Mapk6, Matr3, Mbnl1, Mettl9, Morf4l1,
Morf4l2, Msn, Mt1, Mt2, Mtch2, Myadm, Myh9, Myl4, Myl7, Nab1, Ndufa5, Ndufb5, Nfkb1, Nipsnap2, Nppb, Nr1d1, Nr4a1, Nrp1, Nucleolin, Nudt4, Pabpc1, Pcbp1, Pdcd5, Pdia3, Pdk4,
Phlda1, Plat, Plk2, Plpp3, Prdx1, Prdx3, Prkar1a, Procr, Psma4, Psmc6, Ptma, Ptp4a1, Pttg1ip, Ptx3, Qdpr, Qki, Rab11b, Rab18, Rasip1, Rasl11b, Rbbp7, Rbm18, Rbm3, Rcan1, Retreg1,
Rflnb, Rhoc, Zfp36, Rpl21, Rpl22l1, Rpl23a, Rpl37, Rpl37a, Rpl5, Rpl7, Rplp1, Rps23, Rps24, Rps6, Rrad, S100a11, S100a8, S100a9, Saa3, Saraf, Sat1, Sbds, Scd1, Selenot, Selp,
Sem1, Septin7, Serpina3n, Serpine1, Serpinh1, Shroom3, Skp1, Slc38a2, Slmap, Smad1, Snx3, Socs2, Socs3, Sparc, Sprr1b, Srsf5, Stom, Sucla2, Me1, Tcf4, Thbs1, Timm23, Tiparp, Tmem119, Tmem123,
Tmem70, Tmod3, Tmsb10, Tmsb4x, Tnnt2, Tomm7, Top1, Tpm4, Tpt1, Tra2b, Trp53inp2, Tuba1a, Tuba1b, Tuba1c, Tubb6, Txn1, Txnrd1, Ube2r2, Uck2, Ugdh, Uqcrb, Uqcrc2, Vasp, Vbp1, Vegfa,
Wdr1, Xirp1, Ybx1, Ywhag, Ywhaz, Zfp36l1, Zfr, Zmynd11

Down-regulated or lower (292):
2310061I04Rik, Aamp, Abcc9, Aco2, Acot7, Adh1, Adrm1, Adss1, Ak1, Akr1a1, Alad, Alas1, Aldh1a1, Aldoa, Anapc5, Angptl2, Ank, Aqp1, Arf1, Arhgdia, Art1, Art3, Atp5f1e, Atp5pf, Atp5po,
B2m, Bckdha, Bckdk, Bmi1, Bsg, Bzw2, C1qa, Ca14, Capn1, Capns1, Cd99, Cdh13, Cdk2ap1, Chchd10, Cited2, Clip1, Clpp, Clptm1, Coa3, Coq10a, Coq9, Cox5b, Cox6a2, Cox7a1, Cox8b,
Crat, Crip2, Cs, Csnk1g2, Cyc1, Dbp, Ddit4, Ddx39b, Dguok, Dlst, Dmpk, Dscaml1, Dync1h1, Echs1, Eef1a1, Eef1a2, Eef1d, Eef2, Egln1, Eif2b4, Eif3c, Eif3k, Elob, Eno1b, Eno3,
Entpd4, Epn1, Fars2, Fastk, Fem1a, Fh1, Fhl2, Fkbp4, Flot1, Fmo1, Foxo3, Frmd5, Fth1, Ftl1-ps2, Fxyd1, Gabarapl1, Gapdh, Gas6, Gm10221, Gpc1, Gpx4, Gsk3a, Gstm1, Gstp1, Gtf2i,
Gys1, H2-D1, H2-K1, H2-K2, H2-Q7, H2-T13, H2af-ps2, Hadh, Hadhb, Herpud1, Higd2a, Hrc, Hspb2, Htra1, Id1, Idh2, Idh3g, Il10rb, Inpp5a, Bri3, Ivd, Jup, Kank3, Kcnj11, Lamb2,
Lclat1, Ldha, Limch1, LOC100504882, Lpin1, Ly6a, Ly6c1, Ly6e, Maf1, Map1lc3a, Marveld1, Mast2, Mb, Mcl1, Mdh2, Mgp, Mgst3, Mknk2, Mrpl23, Mrpl28, Mrpl39, Mrpl4, Mrps34, Mybpc3, Myh6,
Myom1, Myom2, Nampt, Nav2, Ndrg2, Ndufa11, Ndufa13, Ndufa2, Ndufa7, Ndufa8, Ndufa9, Ndufb10, Ndufb11, Ndufb7, Ndufb8, Ndufb9, Ndufs2, Ndufv1, Ndufv2, Ndufv3, Nfe2l1, Nfix, Npc1, Nudt3, Oaz2,
Ociad1, Ogdh, Park7, Pcyox1, Pdcd2l, Pde4dip, Pdha1, Pdhb, Pfkm, Pgam2, Pgm2, Phb2, Pim3, Pkig, Pkm, Pmpcb, Pnpla2, Poldip2, Ppara, Ppif, Ppp1r3c, Prdx5, Prkaca, Psma6, Psmb10,
Psmb2, Psmb3, Psmb5, Psmb6, Psmc2, Psmd1, Ptov1, Ptp4a3, Pygb, Pygm, Qars1, Rab24, Rabac1, Rac1, Rack1, Ramp2, Rbm38, Rbm42, Reep5, Rhob, Rhoq, Rit1, Rnf167, Rpl10, Rpl13,
Rpl18, Rpl19, Rpl28, Rpl6, Rpl7a, Rplp0, Rps18-ps6, Rps3, Rsrp1, Samm50, Sdhb, Serinc3, Sesn1, Sgca, Sgcg, Sgta, Slc12a7, Slc25a11, Slc2a4, Slc4a3, Smdt1, Smim20, Smpd1, Snrk, Sod1,
Sorbs1, Xdh, Sox18, Spsb1, Sqstm1, Srp14, Srp68, Sspn, Suclg1, Sumo3, Syngr1, Tango2, Tcea3, Tef, Timm13, Tle5, Tmem160, Tmem205, Tmx2, Tnni3, Tns2, Tnxb, Tpi1, Trim28, Tufm,
Txn2, Ubb, Ubc, Uqcc1, Uqcc2, Uqcr10, Uqcr11, Uqcrc1, Uqcrq, Use1, Usp19, Usp2, Vegfb, Wbp1, Wfs1, Zbtb16, Zwint
